CPC013 PC3 24H-BRD-K03122949-10.0
Homo sapiens, Enrichr library LINCS L1000 Chem Pert

Set type: genes differentially expressed after treatment with a drug or compound
Resource: https://clue.io/

Up-regulated or higher (41):
- CDKN2D (cyclin dependent kinase inhibitor 2D)
- GHR (growth hormone receptor)
- CPD (carboxypeptidase D)
- EDA (ectodysplasin A)
- APOE (apolipoprotein E)
- SHC1 (SHC adaptor protein 1)
- CRY2 (cryptochrome circadian regulator 2)
- ARHGEF3 (Rho guanine nucleotide exchange factor 3)
- VPS26C (VPS26 endosomal protein sorting factor C)
- EPOR (erythropoietin receptor)
- PTK2B (protein tyrosine kinase 2 beta)
- ATXN10 (ataxin 10)
- APEH (acylaminoacyl-peptide hydrolase)
- CD164 (CD164 molecule)
- ASRGL1 (asparaginase and isoaspartyl peptidase 1)
- ATP5MG (ATP synthase membrane subunit g)
- CASP10 (caspase 10)
- PLCE1 (phospholipase C epsilon 1)
- AKT1 (AKT serine/threonine kinase 1)
- CRTC3 (CREB regulated transcription coactivator 3)
- ADH5 (alcohol dehydrogenase 5 (class III), chi polypeptide)
- CEP76 (centrosomal protein 76)
- AP1M2 (adaptor related protein complex 1 subunit mu 2)
- ADAMTS8 (ADAM metallopeptidase with thrombospondin type 1 motif 8)
- ACKR4 (atypical chemokine receptor 4)
- RRAGA (Ras related GTP binding A)
- ABCF3 (ATP binding cassette subfamily F member 3)
- CDHR1 (cadherin related family member 1)
- IGFBP1 (insulin like growth factor binding protein 1)
- NOSIP (nitric oxide synthase interacting protein)
- ALDH6A1 (aldehyde dehydrogenase 6 family member A1)
- GTF2H3 (general transcription factor IIH subunit 3)
- GRID2 (glutamate ionotropic receptor delta type subunit 2)
- CHRDL1 (chordin like 1)
- FDFT1 (farnesyl-diphosphate farnesyltransferase 1)
- SNCA (synuclein alpha)
- HLTF (helicase like transcription factor)
- DPT (dermatopontin)
- VAV3 (vav guanine nucleotide exchange factor 3)
- ATP5F1D (ATP synthase F1 subunit delta)
- CYP2W1 (cytochrome P450 family 2 subfamily W member 1)

Down-regulated or lower (11):
TCP10L, DTX2, BABAM2, KAZALD1, NOX4, PRDM2, CHAT, HNF4A, NTRK2, INHBE, CPOX
